# DLX2

Organism: Homo sapiens
Source: Harmonizome dataset CM4AI KOLF21J CRISPRi Gene Perturbation Atlas
Set type: gene perturbation
Association: gene-gene perturbation associations by differential expression of gene A following perturbation of gene B
Measurement: gene expression by RNA-seq

distal-less homeobox 2. Many vertebrate homeo box-containing genes have been identified on the basis of their sequence similarity with Drosophila developmental genes. Members of the Dlx gene family contain a homeobox that is related to that of Distal-less (Dll), a gene expressed in the head and limbs of the developing fruit fly. The Distal-less (Dlx) family of genes comprises at least 6 different members, DLX1-DLX6. The DLX proteins are postulated to play a role in forebrain and craniofacial development. This gene is located in a tail-to-tail configuration with another member of the gene family on the long arm of chromosome 2. [provided by RefSeq, Jul 2008] (NCBI Entrez Gene Database, 1746)

Increased expression (239):
MIP, FGF21, SLC5A1, SLC26A9, BSND, PRELP, ADIPOQ, MGAM2, PEAR1, LRRC55, SLC22A13, LAX1, CFHR4, NHLRC4, FCER2, MAG, WNT11, PTGDR2, WDR38, RHOXF2, PRB4, ELAVL4, FAM153A, GDNF, ASB17,
SLC39A5, OR2B11, CSNK2A3, NCR2, NMUR1, DDX53, FGF9, FAM161B, CYP4B1, NPR3, WFDC11, TMC3, ASGR2, SLC9C2, HCST, ZSCAN22, RGPD4, NEUROG2, TCP11, COL15A1, CHD5, SLC39A12, MYO1G, AMIGO3, C1QL2,
ZC3H11C, CCN4, VEGFD, EPOP, STYXL2, DEFB108B, ERVW-1, SPATS1, GIPC3, RAG2, ROPN1B, DIPK1C, IQCN, TBC1D3I, FAM240A, LINC02268, LRRC8C-DT, DEFB109B, SPMIP3, ZNF593OS, MDFIC2, SMIM43, LHFPL7, MAN2C1, CLDN14,
ALX4, SDR16C5, MROH5, PRG4, ACE2, MOV10L1, PNPLA1, PABPC1L2A, OOSP1, CCR9, GKN2, F5, GCSAM, VN1R1, CXCL13, SPEM1, TCERG1L, ELOVL3, FRG2C, FIMP1, ABCC12, TMPRSS4, TRIM31, RASAL3, FAM177B,
SPATA31G1, TTC16, KLHL1, EBLN1, POF1B, NOG, PTPN20, LRRC43, NBPF8, PLA2G4D, CYBB, IFIH1, NTSR2, TMIGD3, CA5A, THTPA, AQP7, OR2V2, HKDC1, SLC6A17, TAF7L, PAGE4, ADAM7, APOC4, KCNF1,
IRGM, TBC1D10C, TTC9B, MAP3K19, DRD5, HSPA1L, CTAGE4, C2CD4D, IDI2, PTGDS, PLCD4, EOMES, IGSF11, ASCL2, EPN3, ADCY4, TEX36, NLRP6, TGM4, TGM7, SLX1A, SSX1, NPY2R, DRC7, ANGPTL3,
GPBAR1, CFI, CETP, NKX6-1, ITGAD, KLHDC1, STMND1, SP100, ARHGAP40, AMER2, PPP1R27, IGSF6, PSMA2, LANCL1, ITGA10, SLC30A9, MRPS34, CTDSPL2, PPP1R26, SKAP1, ALS2CL, IPO7, IGF2R, ARG1, SAPCD1,
TMEM11, SVIL, C16orf89, MDGA2, SFTA2, PLEK2, TULP2, BMP8B, POLR1F, GADD45B, HSD17B6, ASCC3, LZTS2, TUBB3, ZW10, TTC22, GPR78, LCN15, NUP62, RXFP1, KCTD19, S100B, ADAMTS18, CNTFR, CEBPD,
PSAT1, SNRK, KCNMB4, SLC35A2, PDGFA, FAM89B, EPS15L1, KRAS, ICAM3, URM1, H3C10, KIAA1958, RGPD2, MTPAP, ZNF772, RTCA, ATRX, R3HDM4, CFAP92, KIF21A, GEMIN5, AK6, APPL2, SEMA3A, HAGH,
GNL3L, NECTIN2, ZNF710, MRPS16, VGF, MRPL19, SKIL, IFT54, MAPRE1, TMEM231, TADA3, GJA1, NXT2, PLEKHG1

Decreased expression (137):
DNAH10 FGF16 TNFRSF1B GIP XYLT1 TESK1 SIK1 LRRTM2 NCMAP ALLC LUZP2 DLX4 PCDHB12 RAB36 COL19A1 HMGCLL1 B3GNT8 SGCG CARD6 POTEJ WFDC13 NRGN GJB3 GPR179 OR2B6
LRRC38 CD160 MAGED4 CLRN1 BDKRB2 EMP1 CLEC4A TMEM225B DRD4 COX7B2 THBD SMIM38 PCDHA13 H3C13 FAM209A PNMA6F NR1I3 TLR2 SH2D4B FBXW10 FAM240C MTHFR ACTC1 LRRN2 PROK2
GPR34 ABCC4 REEP1 LIG1 CDK14 LOC124904942 VWA5B1 MRPS5 MPHOSPH10 WWP1 ACCS PPP1R42 DCLK2 GLIS3 RUFY2 LIG4 ZNF181 PEX14 C14orf93 PIGC AFG2A SOX10 SPDYE17 OR56A1 C11orf71
CSTPP1 LSM10 OSBPL5 ABHD17B P2RY1 TCEAL1 AP3B2 CLASRP SERTAD4 SGMS2 PCCB CSNK1G3 CLINT1 RAB40B SHISAL2B GVQW3 PRRG1 GSDMD STAC3 ZCWPW1 LPCAT3 GAR1 TTLL12 PCSK1 FNTB
PHF11 TMPRSS5 ZNF396 ZNF527 NECAB2 PDIA5 ATP13A3 HNRNPF TNIP1 TMTC1 ITSN2 PDE10A HPF1 CHKB SDCBP2 PDE4DIP RPRD1B ELMO1 LONP2 TRIM11 TNFRSF8 ZC3H11A SYPL2 THEM6 ZNF563
RBM39 ZFAND3 LSMEM2 PEF1 CKLF MSI1 KIF20A GDPD1 TMEM248 TRAF3 GALNT12 CRELD2
